Gene list: CB-32-EI69_0.1uM
Species: Homo sapiens
Database: Harmonizome dataset NIBR DRUG-seq U2OS MoA Box Gene Expression Profiles
Description: Dose=0.1uM, Clofarabine, DNA Polymerase Inhibitors;Ribonucleoside-Diphosphate Reductase Inhibitors targeting POLA1, RRM1 (Novartis, 119182)
Link: https://pubchem.ncbi.nlm.nih.gov/compound/119182
Set type: drug perturbation
Association: gene-drug perturbation associations by differential expression of gene following drug perturbation
Measurement: gene expression by RNA-seq

Increased expression (188):
LCE1C, CDPF1, BUD31, TIMP1, PPDPF, CRYAB, KRT17, PHLDA2, S100A2, INSL4, FDXR, GDF15, TGM2, PDLIM4, KRT34, KRTAP2-3, CST3, MT2A, NECTIN4, CLTB, IL11, VGF, NPDC1, CCND3, SDC4,
PCSK1N, CSRP1, GPX1, KISS1, BCL2L1, GSDMD, FAAP20, C11orf24, SPHK1, KRT18, SLC48A1, SERINC2, MEA1, NADSYN1, LAGE3, SDC1, BCL7C, AEBP1, OSBP2, MZT2B, CIB1, C1orf122, PRAF2, SEC61A1, GPAA1,
HRNR, AVPI1, SYTL3, SRMS, MZT2A, RHOF, DGCR6L, STARD10, HBEGF, EPHB3, SCAF1, MLF2, SYTL1, SMAGP, PHPT1, ENKD1, APLP1, PGF, IER3, ARPC1B, SCARA3, NR4A3, IDH2, PHLDA3, LCE1E,
UPP1, CCL3, AK1, NOP53, PPY, DHX37, CPLX2, FIBCD1, LAPTM5, TRPM2, CD82, NUDT8, FRMD8, CKLF, NINJ1, UBL7, CMBL, IGFBP1, RPUSD1, IL1A, EHD1, GRHL3, ETV4, ZFPM1, LGALS7B,
PMEPA1, LAMA1, EFEMP2, TUBG1, ATP6V0B, GRINA, TNFAIP1, FBXW5, SLC38A10, CNN1, LINC02762, TADA3, PNKD, ACTR1A, CYSRT1, CKB, CHPF, BLCAP, BLVRB, SERPINE1, LSR, SUGCT, PHC2, PLK3, SLC27A5,
ZFYVE19, CCNE1, TEAD4, RPL37A, LRRC8A, SLC52A2, SACK1H, KANK3, RPL41, VAMP5, KRT81, PADI4, EIF4EBP1, SLC10A3, ZYX, OBSL1, PTPRN, MUC12, UBTD1, NT5DC2, PDZD2, ARC, OGFR, HRAS, TMEM40,
EPHA2, EBI3, SERTAD1, GLRX, SLC66A2, RAPGEF1, FBN1, WDR13, SACK1G, MFGE8, LY6E, CCN2, ATOX1, HMGA1, INSC, GNL1, BAK1, SAA2, TMEM238, NSUN5, EPS8L2, EHBP1L1, C1QL1, GOLT1A, CLMB,
CSF2, BBC3, MSX1, EDF1, FAM50A, CSNK1G2, REXO2, MICALL1, FAM20C, CLEC11A, SCAMP3, HMOX2, AREG

Decreased expression (292):
DHRS2, CCDC167, TMSB4X, CDC20, KRT10, SRSF3, PIF1, HNRNPD, PSRC1, ANXA2, HSPA1A, PGK1, BUB1B, RPL5, TUBB, ENO1, HNRNPC, BIRC5, PLCXD1, CAND1, TPM1, SCD, ACTG1, XRCC6, HSP90AB1,
CLPTM1L, SUMO2, ILF2, KIF2C, RPL27, MCM6, NCOR1, RUFY1, CITED2, NDC80, RHOA, C2orf42, ANP32B, BANP, SACK1D, CENPF, AURKA, ID1, EDN2, NRF1, PCBP1, CALM2, HNRNPA2B1, RPL12, PTMA,
RPS27A, MCM7, DDIT4, RAN, NPM1, VIM, SRSF2, U2SURP, ZNF90, IPO11, HMGB2, CNN3, HNRNPH1, SNRPG, BMP4, GOPC, NDUFS2, JPT1, CHD4, ACKR3, SNX5, NAP1L1, ZRANB2, EWSR1, HSPE1,
CDKN3, KTN1, BEST1, CBX3, PCBP2, DEPDC1, KHDRBS1, SON, MCM3, RPL23A, WNT11, PKM, MAGED1, CREB1, MN1, CSE1L, RPS3A, PSMD13, TPI1, RPS16, HNRNPDL, MSH6, PRAME, HSPB1, DDX17,
VMP1, SYNCRIP, POTEF, RPL23, ARHGEF39, HBP1, CALML4, XPO1, FZD2, COA4, CNBP, PIK3R3, DHX15, ZXDB, FLOT1, RSRC2, GNB1, NCAPH, TPT1, HSD17B4, NEK2, TEF, NRDC, GINS2, HEMK2,
STMN1, RPS12, SALL2, CHD8, RSL24D1, ZNF22, EBPL, NSD2, ANAPC11, MRFAP1, CCT5, RPS17, NCOA6, ARL6IP1, SIN3A, CDKN1B, KRT80, RPS28, APEX1, HCFC1, HAPLN1, BMS1, VPS72, CCDC85C, SREBF1,
KIFC1, CEP95, COMMD3-BMI1, CDCA8, C11orf71, SLC25A5, NONO, RPL34, GPSM2, PRPF40B, RPS13, CPNE1, CFDP1, EDARADD, CCNA2, KMT2E, LDHA, E2F2, CALM1, SRSF9, MTUS1, SSRP1, SNUPN, ACTL6A, DUT,
ERBIN, PWWP3A, PSMB1, PDXK, CIRBP, RBX1, DYRK2, KPNB1, GLI2, DAZAP2, SCPEP1, REPIN1, RPL7, SLC9A8, ANP32A, CKS2, NR1D1, AIMP2, TUBA1C, EIF4G2, HNRNPR, BUB1, ZC3H7A, FAM229B, SMARCC1,
DNAJC5, EXOSC6, RPS6, RNMT, PARP16, NUDT9, HNRNPK, WEE1, NFKBIA, SLC40A1, CDCA3, CAPRIN1, SERTAD4, GTF2E2, RNASE7, GJD3, FGF23, SPPL2A, TENM3, KNSTRN, SF3B1, DLGAP5, TINF2, EEF1A1, NUP160,
HNRNPH2, NBEAL1, ATG10, CPOX, PFN1, C1orf198, MED28, PTRHD1, LBR, THOC6, MRS2, ASXL1, CCNB1, APH1B, PTTG1IP, TMA16, MEIS1, TACC3, URGCP-MRPS24, MRPS14, PIMREG, HOXC9, SRSF4, TPX2, SF3B2,
RPL17-C18orf32, TROAP, CHRAC1, EID1, DCTN3, JADE1, FRMD5, CARHSP1, HYLS1, ATP5PB, RBM14-RBM4, HDGFL2, LDHB, PAIP2, MATR3, GADD45B, SMARCB1, SMIM44, SPACA6, CSTF1, NRAS, COPS4, RPL6, GKN1, KIF20A,
BCLAF1, GTF2A2, CAP1, JAZF1, CCT6A, HNRNPU, PPP1CC, CENPK, EIF2B5, RIC8B, HMGN3, WDR76, STAM, VAPA, ZCWPW1, RPL9, GLS2
